Gene list: SALL1
Species: Homo sapiens
Database: Harmonizome dataset LINCS L1000 CMAP CRISPR Knockout Consensus Signatures
Description: spalt-like transcription factor 1. The protein encoded by this gene is a zinc finger transcriptional repressor and may be part of the NuRD histone deacetylase complex (HDAC). Defects in this gene are a cause of Townes-Brocks syndrome (TBS) as well as bronchio-oto-renal syndrome (BOR). Two transcript variants encoding different isoforms have been found for this gene. [provided by RefSeq, Jul 2008] (NCBI Entrez Gene Database, 6299)
Link: https://ncbi.nlm.nih.gov/gene/6299
Set type: gene perturbation
Association: gene-gene associations by differential expression of gene A following perturbation of gene B
Measurement: gene expression by L1000 assay

Increased expression (249):
GAPDH CXCL10 TM9SF3 S100P SEMA3C ROBO1 OLFM4 PUF60 IFI44L JAG1 EREG NAB1 MMP9 HMGCS2 EPHB2 BIK ADAMDEC1 SRD5A1 MX1 GPX2 GGH MAGEA3 GBP1 GNAS PID1
CCL20 SLC26A3 CXCL13 NUAK1 HEY1 CXCR4 CDH17 ENTPD1 TPD52 STAT1 CPD SLC12A2 CXCL9 SCARB2 JCHAIN SELENOP IL1R1 LGALS3BP SNAI2 LEF1 PSMB9 IRS2 TGFBI KRT23 HNMT
CD163 ETNK1 MMP12 GLOD4 JMJD6 A2M RELB ITGAV RTN2 POU2AF1 SLC2A10 ADAM19 IKBKE PEA15 AREG CD38 GPM6B IRF9 KLF5 MXRA5 MBOAT2 GATA6 PADI2 CCL19 ALOX5
TSPAN31 ARNT2 PLXNC1 FXYD3 USP7 IER5 PLEK2 ADH1C AP2B1 COL5A2 KCNJ2 SGCE FOXO1 TNFAIP3 CLC ARHGEF12 GALNT7 AKR1C2 ISG15 C1QA LTF KRT7 CFB FTH1 CST7
CIAO3 DEFA5 AMIGO2 THAP12 GPRC5B SPARCL1 LIMK2 GCLC H1-0 CREB3L1 IFI6 CHN2 MAP1LC3B MICAL2 SPOCK1 ZBTB38 WIPF1 MARCKS AKT3 IFIT1 KLRB1 CD200 WBP1L KYNU CYP4B1
CLCA1 CXCL11 RUBCNL CSF2RB TOX3 ALDH1A3 MINPP1 BTG3 INHBB MANSC1 IFI27 PSAP CYP27B1 TAP1 ARG1 RTP4 TMPRSS4 CLEC5A MIR22HG PSEN1 TFF3 CNTN1 BLNK ACKR1 MAF
FOXA1 IGFBP2 IKZF1 SPINK1 POPDC3 CHPT1 PRG2 PTPRN2 JUNB PPM1H CPQ GARS1 CAV2 PAK1 HIRA ALOX5AP CLIC5 STK38L TENT4A IRF1 CCL5 PRAME CA2 EIF5A IL7R
PRSS23 LCK DEFA6 CASP1 MOB4 SLC26A2 COX7B FABP1 KRT81 SOCS2 COX5B SLBP RAD23B UBE2L6 CLDN8 CD40 LAMB3 DNAJA3 MYO1C MCTP1 YAP1 CKAP4 CARMIL1 RGCC TSC22D1
TNS3 AZGP1 ZNF281 ZBTB10 ERBIN APOD SRPX C1S IRS1 DCN LGALS3 NGRN TNFRSF9 ETS2 SPON1 UBL3 LGALS4 CPA3 TES GASK1B FCGBP OAS2 AADAC CNIH1 MRPS28
PDGFC DDX11 GREM1 ADH1B EGR2 AKR1B10 ATP5MJ STAB1 UQCRH HERC6 HSD17B2 UXT SORL1 TYRP1 ACP3 RGS1 DEFA4 CXCL8 CYBRD1 CXCL3 GPR137B FEZ1 C1QB PCP4

Decreased expression (250):
CXCL14, HSPB8, DAPK1, RBM34, PDZK1, FXYD2, HOPX, CASP10, SCD, PLAAT3, DNMT3A, PDZK1IP1, LAMP5, HOXC6, SLC1A1, PGAM1, MALL, ACAT2, AQP3, S100A7, LPCAT1, IMPA2, FST, GAL, CALR,
BAG3, BBOX1, PPP1R3C, PTK2, P3H2, SLC17A3, SNHG14, DPP4, SLC47A1, PLK1, MAST4, PNMA2, NFATC3, NPY1R, PRUNE2, FASN, GOLGA8H, SACS, HOXC10, FADS1, RBPMS, TM4SF1, SLC6A8, ADISSP, BEX1,
TSPAN1, MAOB, POLR2D, MYCN, CIT, NRGN, PCSK1N, TFPI, SLC3A1, LGALS1, JPT1, UCHL1, FLRT3, GLDC, COXFA4L2, FARP1, ANP32E, SPRR2B, MSN, KCNJ16, KCNK5, ADAMTS1, ZDHHC11, GBA3, MCOLN1,
ZNF106, PKM, LRP2, RGS4, RNASET2, TSPAN12, MAP7, PSAT1, ECM1, AKR7A2, MMP1, POLG2, CTSZ, FLNA, FAM30A, LDOC1, RGS5, EEF1A2, DHCR24, LTA4H, RET, GPX3, RPRD2, SLCO4C1, NINJ2,
ARHGAP29, AMDHD2, AFF1, KRT16, RHOB, SPRR1B, ZBTB20, PPP1R1A, ARHGEF10, S100A10, NAE1, RETREG1, PLIN2, MAPT, PROM1, CENPE, ZNF185, ARID4A, RPS4Y1, NELL2, MBD1, TUBB2B, TMSB15A, SLC4A4, PEX11A,
CRCT1, SLC17A1, XPO7, SH3BGRL3, FBP1, BHMT2, AKR7A3, CLDN10, NHERF1, CRY1, LY6D, GNAQ, LIG1, VPS13A, LIN28A, TEX30, ADGRG6, ACAA2, ASRGL1, SPAG5, SPRR1A, HMG20B, RAPSN, HIP1, H1-2,
LYN, ENO1, ETNPPL, DOK4, SPINK5, NSMF, SALL2, GLYAT, IL17RB, FHOD1, BIN1, RUVBL1, TBL1XR1, GSTM3, CALML3, TNFSF13, CGA, SALL1, HS3ST2, AMD1, IFRD2, LSM4, PRPF4, CITED2, NEFM,
SRM, ARMCX1, KHK, CA9, CBX5, PABPC4, PAM, HMGB3, CRLF1, TDP1, ABCA3, MTA1, BTF3P11, ADK, CEBPA, RAB3B, TMEM47, RPS6KA2, SPRR3, SERPINB2, SHMT1, TMPRSS11E, GALNT6, CDK9, CST6,
GALNT11, POU5F1P3, FRMD4B, TRIP6, CDKN1C, CRIP1, PTPN13, SEMA4D, ACADM, EPHX3, CRIP2, CRYAB, PGGHG, BAG1, NQO2, NT5DC2, SERPINB6, ZSCAN18, DNA2, SPP1, HAUS6, LACTB2, CARHSP1, TTC39A, CDT1,
RHCG, HAUS7, TOR4A, MYBL1, ANGPT1, CYBA, MBOAT7, POU5F1B, MATK, PA2G4, LIMCH1, MPHOSPH9, LY6E, ABCA7, PLEKHA1, OXA1L, LSM2, LIMD2, RNF128, NPR3, DIAPH1, SMAGP, KATNB1, AKR1A1, P4HB
